MYC HYPERACTIVE HMEC HUMAN GSE66182 RNASEQ DOWN
Homo sapiens, ChEA3 benchmark signatures

Content: genes that go down after a single transcription factor is knocked out, knocked down or overexpressed (GEO study)

Genes (399):
ACSL3 ACTB ACTG1 ACTR2 ACTR3 ADAM10 ADAM9 ADH5 AHNAK2 AKAP12 ALDH1A3 AMD1 AMIGO2 ANLN ANXA1 ANXA2 ANXA5 ANXA8 AOX1 AREG ARF4 ARHGAP5 ARL4C ARL6IP1 ARL6IP5
ARPC1A ARPC3 ARPC5 ARPP19 ASPH ASPM ATL3 ATP2B1 ATP5F1A ATP5F1E ATP5PB AZIN1 B2M BNIP3L BZW1 CALM1 CALM2 CALR CALU CAND1 CANX CAP1 CAPZA1 CAV1 CAV2
CCNB1 CCND1 CCT3 CCT6A CD109 CD164 CD24 CD44 CD59 CD63 CDC42 CENPE CFL1 CLCA2 CLIC1 CLIC4 CLMP CLTC CMPK1 COL5A2 COPS8 CPNE3 CRYBG1 CSNK1A1 CTNNA1
CTNNAL1 CTNNB1 CTSB CTSC CYBRD1 CYCS DEK DHFR DSG2 DST DUSP6 EEF1A1 EEF1B2 EEF1G EIF1AX EIF3E EIF4A1 EIF4A2 EIF4G2 ENDOD1 ENO1 ERAP2 ERRFI1 ESYT1 FAR1
FN1 FRMD6 FTH1 GALNT1 GAPDH GCLM GDI2 GLO1 GNAI3 GNG12 GPSM2 H1-3 H1-5 H2AC14 H2AC19 H2AZ1 HADHA HEXB HIF1A HIGD1A HMGB1 HMGB2 HMGN1 HMGN2 HNRNPA1
HNRNPA2B1 HNRNPC HNRNPK HSP90AA1 HSPA8 HTRA1 HYCC1 IDH1 IDI1 IFI16 IL1A IL1RAP IL6ST ILF2 IPO5 IQGAP1 ITGA3 ITGA5 ITGA6 ITGAV ITGB1 IVNS1ABP JAG1 KIF23 KPNA2
KRT14 KRT15 KRT17 KRT5 LAMA4 LAMB3 LAMC2 LAMP2 LAPTM4A LAPTM4B LDHA LDHB LGALS1 LIMA1 LTBP1 MAP1B MAPK6 MARCKS MATR3 MKI67 MME MMP14 MOB1A MORF4L2 MSMO1
MSN MT-ATP6 MT-ATP8 MT-CYB MT-ND1 MT-ND4 MTRNR2L1 MTRNR2L10 MTRNR2L11 MTRNR2L12 MTRNR2L6 MTRNR2L8 MYL12A MYL12B MYL6 MYLK NAA15 NACA NAP1L1 NCKAP1 NCOA4 NIFK NME2 NPC2 NPM1
NRAS NRP1 NUDT21 NUP50 NUSAP1 OSTC P4HB PABPC1 PAFAH1B2 PCNA PDCD4 PDIA3 PDIA4 PDIA6 PERP PFKM PFN1 PGAM4 PGK1 PHLDA1 PHLDB2 PKM PLAU PLOD2 PLS3
PPIA PPIB PPP1CB PPP4R1 PRC1 PRKAR1A PRSS23 PSMA2 PSMA4 PSMD2 RAB18 RAB2A RAI14 RAN RAP1B RARS1 RBM3 RBM8A RDX RECQL REEP3 RHOA RLIM RO60 ROS1
RPL10A RPL11 RPL12 RPL13A RPL14 RPL15 RPL17 RPL19 RPL21 RPL22 RPL23 RPL26 RPL27 RPL27A RPL29 RPL30 RPL31 RPL32 RPL34 RPL35 RPL35A RPL37 RPL37A RPL4 RPL41
RPL5 RPL6 RPL7 RPL7A RPL9 RPL9P8 RPLP0 RPLP2 RPS10 RPS11 RPS14 RPS15A RPS17 RPS18 RPS2 RPS20 RPS23 RPS24 RPS25 RPS26 RPS27 RPS27A RPS3 RPS3A RPS4X
RPS6 RPS7 RPS8 RPSA RRM2 RSL24D1 RTN4 S100A10 S100A11 S100A2 S100A6 SARAF SCARB2 SCRN1 SDC1 SEC11A SEC23A SEMA3C SEPTIN6 SEPTIN7 SERINC1 SERPINB5 SERPINE1 SERPINE2 SET
SLC20A1 SLC25A3 SLC26A2 SLC39A10 SLC44A1 SMARCA1 SMC4 SOAT1 SOD1 SOD2 SORL1 SPARC SQLE SQOR SRP14 SRP9 SRSF1 SRSF3 SSR3 STMN1 SUB1 SUMO2 SYNCRIP TARS1 TCAF1
TGFBI THBS1 TIPARP TM4SF1 TMA7 TMBIM6 TMED10 TMED2 TMED7 TMEM123 TMEM154 TMPO TMSB10 TMSB4X TOP2A TP63 TPI1 TPM1 TPM3 TPM4 TPT1 TPX2 TRAM1 TSN TUBA1A
TUBA1B TUBA1C TUBB2A TWF1 TXN UBA6 UBE2D3 UGP2 UHMK1 UQCRB UQCRH USP1 VCAN VEZT VIM VPS35 WDFY1 WDR74 XRCC5 YME1L1 YWHAQ YWHAZ ZDHHC20 ZNF354B
